Gene list: K562 STREPTOZOTOCIN 100NM 24H
Species: Homo sapiens
Database: Enrichr library Sciplex Drug Perturbation Signatures 2025
Set type: genes differentially expressed after treatment with a drug or compound
Resource: https://jaspar.elixir.no/

Up-regulated or higher (499):
AAK1, ACO2, ACSL4, ACTR3B, ACTR3C, ACVR1, ADAM10, ADAM17, ADAMTS14, ADGRB3, ADNP, AFF1, AFG2B, AGAP1, AGK, AHI1, AK1, AK4, AKAP11, AMOTL1, ANAPC16, ANGPT1, ANKRD28, AP2S1, AP3M1,
APBA2, ARFGEF1, ARHGAP11B, ARHGAP24, ARHGAP42, ARHGEF2, ARID1A, ARID3A, ARIH1, ARMH3, ASPM, ATAD5, ATG5, ATG7, ATL2, ATP1A4, ATP2B1, ATRX, B4GALT5, BCAS3, BCR, BICRAL, BIRC6, BMAL2, BRCA1,
BTAF1, BTBD9, BUB1, C1RL, C2CD3, CAMK2G, CAMTA1, CAND1, CASS4, CBFB, CCNT2, CCT4, CCT6A, CCT7, CD47, CD59, CDC25C, CDC73, CDCA2, CDH12, CDIN1, CDK8, CENPP, CEP135, CEP152,
CHAF1B, CHD6, CKAP2L, CLEC16A, CLOCK, CLSPN, CMBL, CMC4, CNTN5, CNTNAP2, COG5, COLGALT1, COPG2, CPQ, CREB1, CREB5, CRK, CRTAC1, CSNK1A1, CSNK1G3, CTCF, CTNNAL1, CUL5, CWC22, CYB5R4,
DCAF16, DCAF6, DCAF7, DDIT4, DDX6, DENND4A, DGKH, DHRS3, DHX32, DHX36, DIAPH3, DMD, DNAH14, DNAJC17, DNAJC5, DOCK11, DOCK2, DOCK8, DOP1A, DST, DYM, DYNC2I1, DYRK1A, EDARADD, EDC3,
EFCAB10, EGF, EGLN3, EIF3A, ELAPOR2, ELK4, ELOVL5, ELOVL7, ENOSF1, EP300, EPB41, EPB41L2, ERBIN, ERO1B, ESRRB, ESYT2, EXOC4, EXTL2, F8, FAM13A, FAM178B, FANCA, FANCI, FARS2, FARSB,
FBH1, FBXL13, FBXO11, FBXO34, FBXO42, FCHSD2, FGF13, FHIT, FLNB, FNBP1, FRMD3, FRYL, FYN, GAB2, GABPB2, GABRG3, GALK2, GALM, GALNT10, GALNT5, GCLC, GCN1, GDNF, GNGT1, GOLGA2,
GOT2, GPC5, GRB2, GRIPAP1, GTF2I, GTSE1, H1-2, H2AC6, HACD3, HAUS2, HDLBP, HECTD1, HERC4, HINT1, HP1BP3, IGF2BP3, IGSF1, IL6ST, ILRUN, IMMP2L, INPP5B, INVS, IRF2, IST1, ITCH,
ITGA5, ITGA9, KCNQ5, KDM7A, KIAA1958, KIF13B, KIF15, KIF18B, KIF1B, KIF22, KLF16, KNL1, KRT18, LAPTM4B, LARP4B, LARS1, LATS1, LDHA, LIN9, LMO2, LNX1, LOC112694756, LONP1, LPIN2, LRIF1,
LRRC61, LSM12, LSM2, LUC7L, LUC7L3, LYPLA1, MACF1, MACROD1, MAP7, MAPKAP1, MARCHF7, MARK2, MINK1, MIPOL1, MLLT10, MPRIP, MRPS25, MRRF, MRTO4, MSL2, MTDH, MTHFD1, MTHFD1L, MUSK, MYH10,
MYO18B, MYO3B, N4BP2L2, NAA25, NACA, NAP1L4, NCAPD3, NCAPG2, NCOA1, NDC80, NDUFV3, NEDD4, NFAT5, NIBAN1, NLK, NOSTRIN, NQO1, NR6A1, NUCB1, NUCB2, NUCKS1, NUMB, NUP107, NUP160, NUP205,
NUP62, NUP98, OSBPL8, OSBPL9, OXSR1, P4HA2, PAK4, PCED1B, PCSK6, PDPK1, PEAK1, PGAP2, PHF19, PHF21A, PHIP, PHLPP1, PHTF1, PI4KA, PICALM, PIF1, PIGN, PIK3C3, PKN2, PLCB1, PLD3,
PLEC, PLEKHA2, PMM2, PNISR, POFUT1, POM121, PPHLN1, PPIL2, PPM1E, PPP1R12A, PPP1R13L, PPP2CB, PPP2R2A, PPP3CB, PPP6R3, PRAME, PRC1, PRKCB, PRKCSH, PRKDC, PRKRIP1, PROC, PRP4K, PRR14L, PRRC2B,
PSMB1, PSMB2, PSMB5, PSMD1, PSMD5, PTPN4, PTPRB, QSER1, R3HDM2, RAB1A, RAB8B, RAD51B, RALGAPB, RAP1A, RAP1B, RAPGEF1, RBM33, RBM39, RELCH, RERE, RHAG, RILPL1, RIPK2, RNF121, RNF149,
RNF216, RNPC3, ROCK1, RPAP2, RPL3, RPL37, RPL7L1, RPS8, RSBN1, RTN3, RUFY2, RYBP, S100PBP, SARS2, SASS6, SCAF11, SCN9A, SEC62, SENP6, SEPTIN6, SERGEF, SERPINA2, SETD3, SGMS1, SHLD1,
SIK3, SIRAL2, SKA2, SLA2, SLC25A13, SLC35D2, SLC38A2, SLC44A5, SLC5A3, SLCO2B1, SLMAP, SLU7, SMARCAD1, SMYD3, SNRNP200, SNRPA1, SNX13, SNX14, SNX29, SNX9, SORCS1, SOX5, SPATS2, SPG11, SPG21,
SPIDR, SPTBN1, SQSTM1, SREBF1, SRPK2, SRRM1, SRRM2, SS18, ST6GAL1, ST7L, STK38, STRBP, SUCLG1, SUGP2, SUMF2, SUPT3H, SURF4, SUZ12, SYNGAP1, TAF6L, TALDO1, TANGO6, TAX1BP1, TBC1D23, TBK1,
TCF25, TDRD3, TEX9, TFRC, TLK1, TLN1, TM2D1, TMCO1, TMED10, TMEM135, TMEM165, TMOD1, TNPO2, TPX2, TRAM2, TRAP1, TRIM27, TRIM56, TRIQK, TRMT11, TRPM7, TRPS1, TTC17, TTC28, TTF2,
TUSC3, TXLNG, UBAC1, UBE2D2, UBE2D3, UBE2E1, UBE2I, UBE2Q2, UBE4A, UBQLN1, UBR1, UBR2, UBR3, UBXN7, UNC13D, UNK, UPF2, URI1, USP24, USP32, USP34, USP9X, VAC14, VAPA, VPS13A,
VSIG10, VWDE, WDR4, WDR44, WSB1, WWOX, XIAP, XKR3, XPO4, XPO6, YEATS2, YTHDF3, ZBTB20, ZC3H13, ZDHHC17, ZER1, ZHX3, ZMIZ1, ZNF160, ZNF277, ZNF292, ZNF609, ZNF800, ZYG11A

Down-regulated or lower (496):
ABCA7, ABCC5, ABHD2, ACBD6, ACSS2, ACTN4, ACTR3, ADGRV1, AGO1, AGPAT3, AKR1A1, ALG13, ANK1, ANKRD13D, ANKRD27, ANTXR2, AP3B1, APRT, ARB2A, ARF4, ARHGAP18, ARHGAP21, ARHGAP25, ARHGAP6, ARHGEF7,
ARID1B, ARID2, ARK2N, ARL5A, ARMC8, ASPH, ATAD2, ATAD2B, ATAD3A, ATP1B3, ATP2A2, BACH2, BBX, BCL2L1, BCOR, BLTP2, BLTP3A, BRD4, BRIX1, BSG, BST2, CALR, CAPRIN1, CARD11, CBFA2T3,
CCDC12, CCDC47, CCDC88A, CD2AP, CD44, CD46, CDC14A, CDC42BPA, CDC42BPB, CELF1, CENPE, CEP295, CEP350, CFAP161, CFAP20DC, CFDP1, CFLAR, CHCHD2, CHD1L, CHD7, CHKA, CHLSN, CHST11, CLASP2, CLIP2,
CLPTM1, CMIP, CNKSR3, COLGALT2, COPE, CPED1, CRLF3, CS, CTBP2, CTNNA1, CTSC, CUL1, CWF19L2, CYBA, D2HGDH, DCP1A, DCTN5, DDX5, DDX50, DEK, DENND1B, DHX15, DHX9, DIAPH1, DLG1,
DLGAP3, DLK1, DNA2, DNAJC1, DNAJC11, DNAJC2, DNAJC7, DNASE1, DYNC1H1, DYNC1LI2, EEA1, EEF1D, EEF2K, EGLN1, EGR1, EHMT1, EIF1AX, EIF2B3, EIF3B, EIF3H, EIF3I, EIF4G1, EIF5B, ELF2, ELOF1,
ENO1, ENPP3, EP400, ETF1, ETV6, EVI5, EXOC5, EZH2, FAM120B, FANCD2, FANCM, FAR1, FBXO28, FNBP4, FRRS1, GALNT15, GALNT2, GAPDH, GART, GATAD2B, GCLM, GDI2, GFOD1, GGA2, GK5,
GLUL, GNAQ, GNPTAB, GNS, GOLGB1, GOLM2, GOLPH3, GPBP1, GRAP2, GSE1, GSK3B, GSR, GSTCD, GSTP1, GTF2F1, GTF2F2, GTF2IRD1, GULP1, H2BC5, H3C4, HADHA, HBG1, HBZ, HDAC8, HEATR1,
HECTD4, HIPK2, HLTF, HMGA1, HMGCS1, HNRNPDL, HNRNPF, HOMER1, HSP90AB1, HSP90B1, HSPA4, HSPA5, HUWE1, IFT172, IPO7, IQGAP1, JARID2, KATNA1, KCNK1, KCNMB3, KIF20B, KMT2A, KMT5B, KPNB1, KRT8,
KYNU, LARS2, LBR, LCOR, LCORL, LDLR, LIMS1, LIN28B, LMAN1, LMBR1, LMNA, LNPK, LPIN1, LRBA, LRP10, LRP12, LTBP1, LUZP1, MACO1, MAN1A1, MAN2A1, MAP3K5, MAP3K7, MAPK1, MARCHF3,
MARK3, MARK4, MBD4, MBNL1, MBOAT2, MCAM, MCM8, MCU, MDH2, MED12, MED13, MED13L, MEF2C, MEIS2, MFN1, MIB1, MICAL2, MICAL3, MINDY3, MITF, MKLN1, MKNK2, MLEC, MLXIP, MMS22L,
MPZL1, MRPL37, MRPS27, MSI2, MTCL1, MTCL2, MTFR1, MTREX, MYCBP2, MYDGF, MYO16, MYO1D, MZF1, NALF1, NAP1L1, NBAS, NCALD, NCAM2, NCBP1, NCLN, NEDD4L, NEK1, NEMF, NF1, NIBAN2,
NLRP1, NOC2L, NR2F2, NRDC, NRIP1, NSD2, OCIAD1, OGDH, OLA1, OPHN1, OTUD7B, P4HB, PA2G4, PABPC1, PARK7, PBRM1, PCSK7, PDIA4, PDLIM5, PDS5A, PEX14, PGPEP1, PIAS2, PIBF1, PIP4K2A,
PKIB, POLR2A, PPARD, PPIB, PPM1H, PPP1CB, PPP2R5C, PRKAR1B, PRKCA, PRNP, PRPF40A, PSMA1, PSMC2, PTGES2, PTGES3, PTH2R, PTPN12, PXDN, RAB10, RAB3GAP2, RAB7A, RABEPK, RABGAP1L, RABL6, RACK1,
RAD9A, RANBP1, RANBP2, RAPGEF2, RASSF3, RB1, RBBP4, RC3H1, RCOR1, RFC2, RFWD3, RFX7, RIMKLB, RIPOR3, RNF115, RNF19A, RORA, RPL13A, RPL15, RPL18, RPL23A, RPL28, RPL30, RPL31, RPL7A,
RPL8, RPLP0, RPN1, RPS11, RPS12, RPS16, RPS19, RPS2, RPS3, RPS5, RPS7, RPTOR, RREB1, RRP12, RSF1, RSL24D1, RSU1, RTN4, RUNX1, SACK1A, SBNO1, SCARB1, SCART1, SCFD1, SEH1L,
SEL1L3, SEMA4B, SF3A3, SFSWAP, SFT2D2, SFXN1, SHPRH, SIL1, SIN3A, SLC10A7, SLC19A1, SLC20A2, SLC25A17, SLC25A42, SLC2A3, SLC33A1, SLC39A9, SLC3A2, SLC7A11, SMARCC1, SMCHD1, SMG6, SMURF1, SND1, SNRPB,
SOS1, SPAG9, SPPL3, SPRED2, SPTA1, SREBF2, ST3GAL3, ST8SIA6, STK24, STRIP2, STRN3, STT3B, STXBP5, SUSD1, SZRD1, TAF3, TAF4, TAOK1, TAOK3, TAPBP, TBC1D15, TCF12, TFDP1, TFDP2, TFPI,
TGOLN2, TIMP1, TMED3, TMEM120B, TMEM181, TMEM245, TMEM59, TMEM87A, TMOD3, TNFAIP8, TNRC6A, TOP3A, TPGS2, TPI1, TPM3, TPR, TRAPPC12, TRIM28, TRIM44, TRPC4AP, TSPAN14, TTC3, TTLL10, TUBA1B, TUBB4B,
TUBD1, TUFM, TYW1, UBB, UBE2K, UBE2R2, UBE3A, UBE3D, UBE4B, UBR4, UCK2, UGGT2, USP15, USP47, UVRAG, VARS1, VCL, VCP, VDAC2, VEPH1, VPS13C, VPS45, VPS72, VPS8, VRK1,
VTI1A, WDFY2, WDR82, WNK1, WTAP, XRCC2, XRCC5, YES1, YTHDC2, YWHAB, ZC3H4, ZEB2, ZFYVE28, ZFYVE9, ZNF215, ZNF280C, ZNF407, ZNF644, ZNRF3, ZRANB2, ZSCAN5A
